CPC006 HT29 24H-dl-pdmp-64.0
Homo sapiens, Enrichr library LINCS L1000 Chem Pert

Set type: genes differentially expressed after treatment with a drug or compound
Resource: https://clue.io/

Up-regulated or higher (229):
AASS, ABHD2, ABI2, ACP1, ACP2, ACSF2, ACTG1, ACTN2, ADCYAP1, ADD3, ADH5, AGO2, AIMP2, AK2, AKR1C2, ALDH7A1, ALDOB, ALOX15, ANGPT2, ANKRD12, ANKRD17, ANP32A, ANXA2P1, ANXA2P2, APEH,
APOE, ARHGAP12, ARHGEF15, ARHGEF3, ASCL1, ASRGL1, ATF4, ATP11B, B3GALT2, BARX1, BATF, BCL10, BCL6, BIRC2, BRD3OS, BTF3P11, C1QA, C1QB, C2CD5, C5, CACNA1D, CACNG5, CACYBP, CAPN10, CAPN6,
CASP6, CAV2, CAV3, CBLL1, CCDC106, CCDC144A, CCKAR, CCL25, CCR3, CCR9, CCT8, CD209, CD40, CD81, CDC14A, CDC20, CDC45, CDH3, CDHR1, CEP76, CFH, CFLAR, CGGBP1, CHEK2, CHMP1B,
CHRNA9, CIZ1, CLCNKB, CLDN7, CLN3, CLPX, CLTA, CNPY2, CNTN1, COL1A1, COL4A3, COLGALT2, CORT, COTL1, CPD, CPED1, CRAT, CRBN, CREB1, CRTAC1, CRTC3, CSDC2, CSDE1, CTBP2, CXCL11,
CZIB, DAP, DCAF10, DCAF11, DCAF6, DCC, DDX18, DIO3, DLEC1, DLGAP4, DMPK, DNMT3L, DPM2, DSG1, DSG2, DUSP22, DYNC2LI1, EDEM3, EFNB1, EI24, EOLA1, EP300, EP400, EPHA3, EPN2,
EPOR, EPPK1, ERAP1, ERLIN1, ETHE1, ETV2, EZH1, FAM3A, FAM53C, FBXL12, FBXL6, FBXO11, FCAR, FDFT1, FICD, FLNA, FLT1, FOXF1, FOXRED2, FSCN1, GABRB3, GATD3, GCFC2, GDI2, GFI1,
GNA11, GNL3L, GOLGA1, GPR22, GRM4, GTF2H3, GTSE1, H3C3, HBEGF, HCG9, HCRTR2, HDAC1, HEMK1, HEY1, HIGD1A, HIGD1B, HIGD2A, HLF, HLTF, HMGN4, HNF4G, HOMER2, HSD17B11, INVS, IRS4,
JPT2, JUN, LINC03124, LMO4, LSM14A, MAIP1, MARS1, MBNL2, MNAT1, MPC2, MPIG6B, NAXD, NOTCH1, OAT, PAX4, PCLAF, PHKB, PKP3, PLCE1, PLS1, PMM2, PPARG, PRKAG2, PROS1, PTK2B,
REEP5, RNF34, RPA2, RPS6KA1, RRP8, SCCPDH, SDHAF3, SIRT3, SLC27A3, SMC1A, SORBS3, SPACA9, SSBP2, STIMATE, STK10, STX1A, TBC1D1, TKFC, TMEM39B, TRAP1, TRIM13, TRIM2, UTP25, VAV3, VWA7,
ZC3H7B, ZNF287, ZWILCH, ZWINT

Down-regulated or lower (274):
AAK1, ABCD1, ABHD2, ACADL, ACOT13, ACRV1, ACTA1, ACTB, ACTR5, ADAM12, ADAM3A, ADAM5, ADAMTS7, ADCK2, ADCY1, ADGRA2, ADGRE3, ADGRF5, ADI1, ADRB2, AEBP1, AGGF1, AHCYL2, AKAP8L, ALAD,
ALOX12, ALOX12B, ALOX5, AMBRA1, AMD1, AMH, ANKHD1, ANKLE2, ANKRD12, ANKRD2, ANKRD27, ANKRD36BP2, ANXA2, ANXA3, AP1M2, AP4S1, APAF1, APOA1, APP, APPBP2, ARAP3, ARHGAP26, ARHGDIB, ARHGEF10, ARHGEF40,
ARL1, ARMC8, ARSB, ASB1, ASNS, ASTN1, ASXL1, ATN1, ATP2A3, ATP2B1, ATP5MJ, ATP6V0A1, ATP6V1A, ATP6V1D, ATP8B4, AURKA, B3GAT3, BACH1, BAD, BBLN, BBS7, BCAP29, BCAR3, BCKDHB, BCL6,
BDH1, BDH2, BTD, BTN3A1, C22orf31, C2CD2, C7, CABIN1, CACFD1, CACNA1I, CACNG1, CACNG2, CALU, CAPNS1, CAPRIN1, CAPRIN2, CASP7, CCL22, CCNK, CD164, CD47, CD6, CD84, CD86, CDC123,
CDC14A, CDC16, CDC42EP3, CDH18, CDHR5, CDKL5, CENPA, CES3, CETP, CHD9, CHRNA4, CHRNA5, CHST3, CIAO3, CLDN11, CLDN9, CLEC5A, CLSTN1, CLTC, CNGB3, CNIH1, CNN3, CNOT4, COA1, COL1A1,
COL4A6, COL5A1, COX5B, COX6A1, CRYAB, CSGALNACT2, CTNNA1, CXCL1, CYP1A1, CYP2C9, DAXX, DBN1, DCAKD, DDOST, DEGS1, DLGAP1, DLX4, DNAAF1, DOT1L, DUSP3, DYNC1H1, EED, EGFL6, EGFR, EIF4EBP1,
EIF4G1, ELK4, ELMO1, ELOVL5, ENOPH1, EPHA4, ESRRA, FBXO5, FBXW4P1, FCAR, FERMT2, FGF18, FGFR2, FLJ11292, FOLH1, FOXG1, FRAT1, FRAT2, FUBP1, FUT2, FXYD3, GABPB1, GABRA5, GABRG2, GAS7,
GATA3, GDF2, GFI1B, GIP, GK, GMIP, GML, GMPR2, GNA11, GNAS, GNB3, GOLGA7, GP2, GPATCH3, GPLD1, GPM6A, GPR107, GPX7, GRIA3, GRK3, GTF2A1, GTPBP4, GUCA2B, GUCY1A2, GUK1,
H2AC4, H2AC6, H2AC8, H2AZ2, H2BC5, HAL, HAMP, HIF1AN, HIVEP2, HNRNPC, HOXC4, HPCA, HROB, IARS2, IKBKE, IL1B, IL1R1, ITGB5, JMJD6, KIF14, KIFBP, KRT31, LAGE3, LHCGR, LRRC41,
LSR, MACF1, MPP3, MRM2, MTCL1, MTNR1B, MYL9, MYO1F, NENF, NOP14-AS1, NR1H2, NRSN2, NRTN, NUP133, OPLAH, OXCT1, PAFAH1B1, PAFAH1B3, PAICS, PIP4K2B, PLCB3, PPP1R13B, PRKCD, PSME2, PTPN21,
PTPRC, RAB27A, RALA, RECK, RPN1, RTL10, SACK1E, SATB1, SLC37A4, SMC4, SMYD3, STAT5B, TFDP1, TGFBR2, TIMM10B, TIMM17B, TOR1A, TRAM2, TXNL4B, UBE2A, USP7, WASF3, ZC2HC1C, ZNF862
